Gene list: Phf6 B-Cell Identity Lymphoblastic GSE77456 2
Species: Mus musculus
Database: Enrichr library RNAseq Automatic GEO Signatures Mouse
Study: GSE77456
Set type: genes differentially expressed between conditions of a GEO RNA-seq study

Up-regulated or higher (250):
Il2rg, Cers2, Ppp1r15b, Atp1b3, H2-Q4, Steap3, Amfr, 2410002F23Rik, Tapt1, AI467606, Atp1b1, Ncstn, Cd53, Ptprc, Susd1, Ctsc, Glmp, Lgmn, Pik3ip1, Ptprj, Atp1a1, Lfng, Alg8, Slc75a1, Pacc1,
Arl6ip1, Cd47, Sqle, Atp6ap2, Rcn2, Slc38a1, Man2b1, Il17ra, Rpn2, Cr2, Dpp4, Il7r, Pdia3, Spn, Tmed10, Il4ra, Kidins220, Serinc3, Lamp2, St8sia4, Adam17, Alpl, P4hb, Srprb, Psen1,
Srebf2, Arl6ip5, Aco2, Spcs3, Tmx2, Ppt1, Myadm, Pkdcc, Clstn1, Lamc1, Tnfrsf19, Cd19, Hexb, G6pc3, Icam1, Tmx1, Tm9sf2, Laptm5, Adgrg1, Tmem59, Sptlc1, Prnp, Dhcr7, Ssr1, Gfra2,
Rpn1, App, Retsat, Gm2a, Nrm, Ncln, Igsf8, Tpp1, Uggt1, Lman2, Ganab, Dgcr2, Syngr2, Marchf6, Slc16a1, Fads1, Fbxl6, Sppl2a, Esyt1, Srpra, Slc6a9, Mfsd1, Syvn1, Bcap29, Hyou1,
Tac4, Ccdc47, Cd151, Glg1, Atp13a1, Rtn4, Atp13a3, Hsd17b12, Calu, Slc4a7, Leprotl1, Sell, Lamp1, 9530068E07Rik, H2-D1, Lman1, Atad1, Slc20a1, Stt3a, Gfra1, Plxna1, Slc7a1, Slc7a3, Serinc1, Ugt1a7c, Kdelr2,
Bcap31, Sel1l, Slc50a1, Asah1, Magt1, Cybb, Cmtm6, Golim4, Slc9d1, Slc7a5, Sigmar1, Mogs, Endod1, Itga6, Srebf1, Lbr, Sun2, Itm2b, Lnpk, Slc6a6, Sirpa, Itgb1, Cr1l, Slc29a1, Slc2a1,
Itgb2, Nsg2, Cds2, Derl1, Cdh17, Slc44a2, BC017643, M6pr, Ly9, Nucb1, Tap1, Colgalt1, H2-K1, Cyp51, Ctsb, Ext2, Tmem131, Slc1a4, Aup1, Tgfb3, Cd81, Wls, Slco4a1, Tspan14, Hspa5,
Pkmyt1, Tmem165, P4ha1, Txndc12, Plod2, Sec61a1, Pdia6, Lrp1, Gpaa1, Slc1a5, Nrros, Os9, Emc7, Tm9sf1, Laptm4a, Reep4, Tspan31, Sorcs2, Ctsa, Pigu, Slc38a6, Atp6ap1, Cd79b, Sec62, Slc2a3,
Pttg1ip, Ptgs1, Cd248, Tmc8, Ttc13, Adam10, Scd2, Psap, Tram1, Gns, Tmed7, Tor1a, Rdh11, Tecr, Stc2, Unc93b1, Mtdh, Nfe2l1, Sting1, Slc39a6, Sft2d1, Grn, Akap1, Slc71a2, Slc3a2,
Slc30a5, Lrp10, Tmbim6, Rtn3, Lpcat3, Tmem185b, Acsl3, Spcs2, Tmed4, Tmem50a, Clcn3, Tm9sf4, Atp2a2, Hsd17b11, Rtn1, Cnnm3, Vmp1, Ptprs, Rnf13, Lrrc8c, Noct, Cd93, Cd37, Eng

Down-regulated or lower (250):
1110004F10Rik, Actg1, Ahsa1, Ak6, Akr1a1, Akr1b1, Aldoa, Anp32a, Anp32b, Anp32e, Arhgdia, Arhgdib, Arpc2, Ass1, Atf4, Atic, Atp5f1a, Atp5f1b, Atp5pb, Bag1, BC035044, Bfsp2, Blk, Bnip3, Btf3,
Bzw1, C1qbp, Cacybp, Calm1, Calm2, Capza1, Capzb, Cat, Cbx3, Ccna2, Ccni, Cct5, Cct7, Cct8, Cdv3, Cetn3, Cfl1, Chchd2, Cited2, Ckb, Cks1b, Clns1a, Cmpk1, Cnbp, Cplx2,
Cwc15, Cyb5a, Cyb5b, Cytip, Dars1, Dazap2, Dcps, Ddx3x, Dnaaf2, Dnaja2, Dstn, Dut, Eif1ax, Eif2s1, Eif2s2, Eif2s3x, Eif3b, Eif3e, Eif3j2, Eif4e, Eif4g2, Eif5a, Elavl1, Eno1, Erh,
Erhrt-ps, Etf1, Ezh2, Fkbp1a, Fkbp3, Fkbp4, Gars1, Gdi2, Glrx3, Gm10053, Gm10076, Gm13237, Gm15500, Gm21596, Gm5641, Gnb1, Gng10, H3f3a, Hars1, Hdac2, Hdgf, Hmga1, Hmgb1, Hmgb2, Hmgn1,
Hmgn2, Hnrnpa1, Hnrnpa3, Hnrnpab, Hnrnpc, Hnrnpf, Hsp90aa1, Hsp90ab1, Hspa4, Hspa8, Idh3a, Idi1, Ighg2b, Ighm, Itgb3, Khdrbs1, Lap3, Mapre1, Marcksl1, Mdh1, Me2, Metap2, Morf4l1, Mrfap1, Mrpl18,
Mrpl9, Mthfd2, Myl10, Naa50, Naca, Nap1l1, Nme1, Nol7, Npm1, Nsa2, Nsun2, Nucks1, Nucleolin, Ola1, Pa2g4, Paics, Park7, Pcbp1, Pcbp2, Pclaf, Pdha1, Pdlim1, Pgam1, Phf6, Pitpna,
Pkm, Plaa, Pno1, Pole2, Polr2m, Pomp, Ppa1, Ppp1cb, Ppp2ca, Ppp2r1a, Prdx1, Prdx3, Prdx6, Prmt1, Prpf19, Prps1, Psat1, Psma1, Psma2, Psma4, Psma5, Psma6, Psmb7, Psmc6, Psmd1,
Psmd14, Psme3, Ptges3, Ptma, Ptp4a2, Rad23b, Ran, Ranbp1, Rap1a, Rbbp4, Rbm17, Rhoa, Rpa1, Rras2, Rtcb, Rtraf, Sae1, Sap30, Serbp1, Serp1, Set, Sfr1, Sh3bgrl, Slc25a4, Slc25a5,
Smap2, Smarca4, Smarca5, Smarce1, Snrpb, Snrpb2, Snrpd1, Snrpd3, Snrpe, Srp54b, Srp9, Stmn1, Strap, Sub1, Suclg1, Sumo1, Sumo2, Swi5, Tagln2, Tars1, Tcp1, Timcc, Tipin, Tmsb10, Tmsb4x,
Tpi1, Tpm1, Tpm4, Tuba1a, Tuba1b, Tuba1c, Tubb3, Tubb4b, Tubb5, Txnl1, Uba1, Ube2e1, Ube2l3, Ube2n, Uchl5, Ucp2, Uqcrb, Uqcrfs1, Vcp, Vdac2, Ybx1, Ywhae, Ywhah, Ywhaq, Zwint
